Gene set: Doxycycline (monohydrate)_NCI-H2122
Species: Homo sapiens
Database: Harmonizome dataset Tahoe Therapeutics Tahoe 100M Perturbation Atlas
Description: Doxycycline (monohydrate) perturbation in NCI-H2122 cell line (Tahoe Therapeutics)
Set type: drug perturbation
Association: gene-drug perturbation associations by differential expression of gene following drug perturbation
Measurement: gene expression by RNA-seq

Increased expression (75):
ELF3 NDRG1 PTMA UBC HNRNPA2B1 RSAD2 ASPH BRIP1 PPP2R2A HSP90AB1 DNAJC5 KYNU HOOK2 MAP4K4 ITGA6 TRIO IER3 CA12 RPL26 ETS2 FNDC3B SPTBN1 ROBO2 CTNNA1 SYT1
RPS3 ATP1B1 NPM1 NKD1 RPLP1 SPAG9 EIF4A3 MATR3 HIVEP2 JUN ISG20 SRRM2 ENO1 H3-3B RNF149 DSPP LIFR PDLIM5 OGA PABPC1 NR3C1 LDHA SQSTM1 EZR SDC4
HSP90B1 KRT17 UBN2 GOLGA4 VIM RPL35A RPL37A GFPT1 RPS6 TBL1XR1 PKM CLASP1 WAC KTN1 HSPA5 RUNX1 PICALM MINDY2 GAPDH KMT2C FHIP1A PTBP3 KDM6A NFKBIA GPBP1

Decreased expression (79):
GRB10, ATOSA, PITPNC1, LMO7, MMAB, FN1, ITGA2, GPCPD1, PARD3, ERO1A, SMURF1, SVIL, MYO1E, GPRC5A, MAGI2, BACE2, SLC7A2, IGFBP3, NPEPPS, PDE4D, PTPN12, SAMD4A, DSCAM, TXNRD1, SLC38A1,
PRELID2, AHNAK, HNRNPC, ERRFI1, TNFRSF10B, AKAP13, AKAP9, B4GALT5, IMMP2L, KANSL1, FTH1, TENT5A, USP15, MGAT5, FBXO11, B2M, HSP90AA1, RACK1, PRRC2C, FTL, BNIP3L, AGAP1, CXCL8, GBE1, PCBP2,
KDM3A, LAMB3, ZMYND8, TPT1, ATP2C2, POTEF, ESYT2, TAS2R14, NFAT5, LUC7L3, PRAG1, ITPR2, RAB11FIP1, CANX, SBF2, LRBA, ANXA2, CYP1B1, FAM13A, MAML2, MT2A, RERE, TMSB10, RBM39, ZBTB20,
IFIH1, ZC3HAV1, MACF1, PDIA3
